Organism: Mus musculus
Source: Enrichr library RNAseq Automatic GEO Signatures Mouse
Set type: genes differentially expressed between conditions of a GEO RNA-seq study

Up-regulated or higher (250):
Gbp7 Gvin3 Ms4a6b Tlr9 Slc15a3 Bcl2a1d Mapk9 Helz2 Zfp945 Rnf135 Wars1 Herc6 Hsd3b7 Il4ra Parp11 Usb1 Bst1 Iigp1 Phf11b Cd300lf Sp140l2 Casp1 Ctsc Gbp6 Irgm2
Hsdl2 Gbp9 Stat3 Flrt2 Cyfip2 Rcbtb1 Ifi209 Gbp11 Or2h1b Stat2 Phf11a Erap1 Lair1 Gm42776 Ciita Samhd1 Dtx3l Slc23a2 Ptgs2 Itgb7 Psme1 Trpm2 H2-Q4 Psmb10 Tgtp2
Pfkfb3 H2-Eb1 Mx1 Inpp5j Nod2 H2-T23 Igtp Il2rg Gbp4 Capn5 Acod1 Tnfsf10 Slamf8 Inpp5b Tapbpl Coa5 Ifi208 Gbp3 Ccr5 Pcmtd1 Polr2g Ctsh Irf2 Apol9a Aig1
Tmem140 Klrk1 Iigp1c Nt5c3 Ocln Tap1 Gbp10 Kif5c Trafd1 H2-T22 1110038F14Rik Peli1 Rrbp1 Tmcc3 Znfx1 Casp4 Themis2 Fgl2 Evl H2-Q7 Vrk2 Arhgef3 Ifit2 Zfp281 Insl6
Trim30a Acvrl1 Il13ra1 Klra2 Ifi47 Lbh Psme2 Psen1 Serpina3f Cd69 Nlrp1b Hcar2 Gm4841 Ms4a4c Rabgap1l Hk3 Dhx58 Tgtp1 Asb11 Itgal Gpr141 Slamf7 Isg15 Hk2 Dnase1l3
Cxcl10 Gnb4 Slco3a1 Slc2a1 Gbp8 Gvin2 Gca Gbp5 Mov10 Stat1 Tbc1d9 Gm8463 Fzd7 Sp140 Ifi44 Ptger2 Cd86 Creb5 Tifab Xaf1 Aif1 Pde7b F830016B08Rik Tlr11 Parp8
Gm43802 Igf2bp2 H2-Ab1 Rsad2 Plaat3 Casp12 Hmbox1 Sp110 Ncoa1 Tlr12 Cpq Cnn3 Entpd1 Ifi206 Marchf1 Nod1 Trim30c Naaa Prpf38a Abtb2 Batf2 Carmil1 Gpr35 Endou Mlkl
Rab43 H2-M3 Myof Gbp2 Irf8 Ifi204 Kdm6b Gvin4 Parp14 Xdh Etv6 Gm43302 Nabp1 Trim12c Zbp1 Phf11d Gvin1 Rhbdf2 Ripk2 Nampt Hgf Lpin2 Parp10 Pla2g4a Cd274
Ifit3 Enc1 Ifi211 Calhm6 Nlrc5 Dennd1b Tap2 Parp9 Clic5 Gm12250 H2-Aa Idnk Slc25a37 Selenom Majin Rmdn3 1600014C10Rik Rnf19b H2-DMb1 Ifi213 H2-DMa Cd74 Mmp19 Fcgr4 Axl
H2-Q6 Il18bp Adgre5 Fcgr1 Flt4 Tgm2 Ly86 Serpina3g Otud1 Psmb8 Eng BC023105 Cd36 Psmb9 Rgs1 Irf1 Il27 Irgm1 Tmem132a Trim12a Cd200r4 Ttc9c Klhl6 Rnaset2b Gm12185

Down-regulated or lower (250):
6430548M08Rik Aacs Abca9 Abcb10 Abhd5 Acsl3 Acss1 Actn1 Add3 Aldh9a1 Ambp Anapc15 Ank Ankrd29 Anxa1 Aplp2 Arpc3 Arsb Asap1 Atp6v0a1 B3galnt1 B3glct B4galt6 B4galt7 Bend4
Blnk Cables1 Camk1 Camkk2 Cass4 Cbr2 Ccsap Cd163 Cd300lb Cd48 Cd9 Cdhr3 Cds1 Ceacam1 Chml Chn2 Chst11 Cinp Clta Cmah Cnrip1 Col18a1 Col23a1 Colec12 Commd10
Coxfa4 Crtap Cryl1 Cspg4 Cuta Cux1 Cx3cr1 Cyb5b Cyp51 Dag1 Dcbld2 Deptor Dgkd Dnmt3a Dpp7 Dpysl2 Enpp1 Epas1 Epn2 Eps15 Ets2 Exosc2 Fbln5 Fcgr2b Fcna
Fcrl2 Fdft1 Fkbp1a Fkbp4 Fnbp1l Folr2 Frk Frmd6 Galnt12 Galnt4 Gas6 Gas7 Gask1b Gcat Glul Gnpda1 Gpr183 Gpsm2 Grap Gstm2 Gusb H1f0 Hebp1 Hmgcs1 Hpgd
Hs2st1 Hsd17b7 Dap Idh1 Idh2 Il1rl1 Ilk Ints6l Itgb3 Kcnk5 Kcnk6 Kif3a Lix1l Lpcat3 Lpin1 Lrp8 Lss Maco1 Maf Mamld1 Man1a Mapk11 Marcksl1 Mat2a Mfge8
Mfhas1 Mgst3 Mid1ip1 Mmp27 Mrc1 Mrfap1 Msmo1 mt-Nd3 Mtmr10 Mvd Mvk Myadm Myo1b Nde1 Ndrg1 Nedd4l Nes Nf2 Nhsl2 Npl Nsdhl Oaf Ost4 Pam Pank3
Parp1 Pcdhga8 Pcyt2 Pde2a Pdxk Pea15a Per3 Pf4 Pgm2l1 Plcb4 Plekhh2 Plscr4 Pmvk Polr3g Ppic Prkag2 Prkar2a Prrg1 Prss16 Pwwp3a Pmp22 Qdpr Rac3 Rarg Rasgef1a
Rasgrp3 Rbpj Rdh10 Rdh11 Reep3 Reep5 Reps2 Rgs10 Rgs18 Rgs7bp Rgsl1 Rhob Rhoj Rnasel Rnf150 RP23-457I3.2 Rufy1 S1pr1 Sc5d Sel1l3 Selenof Selenop Septin5 Sesn1 Sh3bgrl
Sh3bgrl2 Sh3bgrl3 Sh3pxd2a Slc25a1 Slc25a10 Slc39a10 Slco2b1 Smim10l2a Smpd3 Sncaip Snx3 Acat2 Spef1 Sptssa Sqle Srebf2 St6gal1 STRA13 Stub1 Sulf2 Sult1a1 Sun2 Thbd Tiam1 Timp2
Tm7sf2 Tmem109 Tmem97 Tmem9b Tmod1 Tnfrsf22 Tnk2 Tox2 Tpbgl Tpcn1 Tpm1 Tpm4 Trappc1 Trim36 Trim47 Ttc7b Tuba1a Uap1l1 Uchl1 Uchl3 Vcl Vma21 Wwp1 Ydjc Zfp422

Set: Erythrophagocytosis Anti-Inflammatory Programming Bmdms GSE145243 3
Study: GSE145243
